Gene list: Thp-1 Line Knockdown Chd4 GSE106392 1
Species: Homo sapiens
Database: Enrichr library RNAseq Automatic GEO Signatures Human
Study: GSE106392
Set type: genes differentially expressed between conditions of a GEO RNA-seq study

Up-regulated or higher (250):
ABCA1, AC011043.1, ACSL1, ADAMTSL4, ADD3, ADGRA2, AKAP13, AKR1C2, AMIGO2, ANKRD12, ANPEP, ANTXR1, AP1S2, APOL6, ARHGAP5, ARHGEF28, ARL10, ARL8B, ASAH1, ASTN2, ATP6V1C2, BACE1, BCL11A, BCL6, BLOC1S6,
BMP2K, C3orf70, C5orf15, CACNB4, CALHM2, CBX3, CCDC50, CCNG2, CCPG1, CD180, CD209, CD248, CD36, CDC37L1, CDH23, CDK18, CEBPZOS, CHD9, CIBAR1, CMYA5, COL1A1, COL24A1, CPEB2, CPN2, CREB1,
CREB3L1, CREB3L3, CTBS, CTD-2370N5.3, CYP46A1, DDX60L, DES, DIPK2A, DNAJB4, DUSP6, DYNC2H1, DYRK2, DYSF, ECM1, EDEM1, EEF1A2, EFR3A, EPB41L4A, EVI2B, FLNC, FLRT1, FMNL2, FN1, FOXO6, FRY,
GBP4, GBP5, GIPC3, GLIPR1, GLS, GPNMB, GPX3, H1-0, HCFC2, HECA, HEXB, HINT3, HIPK2, HNMT, HPS3, HYCC2, IFI30, IGF2, IGLON5, IL17RE, IQSEC1, ITGAL, ITGAX, JMJD1C, KATNAL1,
KCNAB1, KIAA1328, KLF2, KLF7, KLHL24, KLHL28, KPNA5, KREMEN1, KYNU, LACTB, LCORL, LGALS3BP, LRP1, LYST, LYZ, MAB21L3, MARCHF9, MBD5, MDK, MEGF9, MEIS3, MIER3, MIPOL1, MLXIPL, MTND5P2,
MTND6P18, MUC1, MYEF2, MYO6, MYO7B, N4BP2L2, NABP1, NAV3, NCEH1, NCOA3, NFAT5, NHS, NHSL2, NHSL3, NMUR1, NOTCH2NLA, NR1D2, NYNRIN, OGFRL1, OPTN, PALLD, PAQR8, PARVA, PCLO, PDE1B,
PGGT1B, PKNOX1, PLBD2, PLD1, PLD3, PLOD2, POLR2J3, PPARG, PPP1R3A, PRAM1, PTBP2, PTPN4, QPCT, RGL3, RGMA, RGPD6, RGS17, RHOBTB3, RIPOR1, RNF149, RNF217, RPAP2, RPS6KA5, RUFY2, S100A1,
SAMD9L, SDC2, SDCBP, SEC23A, SECISBP2L, SELENOP, SERPING1, SESN3, SESTD1, SIX3, SKIL, SLC22A15, SLC25A24, SLC25A46, SLC38A6, SLC7A10, SLC7A11, SLC8A1, SLITRK5, SOCS6, SOD2, SPDYE1, SPPL2A, SPRED1, SRCIN1,
SRGN, SSC5D, STXBP5, STYXL2, SUCNR1, SYCP2, SYNPO, SYT15, TAS2R14, TBC1D8B, TCTN1, TFEC, TFPI, TIE1, TLR2, TLR4, TMEM145, TMEM170B, TMEM212, TMEM267, TMEM45A, TMEM59, TNFAIP8, TNFRSF13C, TNFSF13B,
TPTEP1, TRGC1, TRHDE, TRIM22, TRIOBP, TTN, TUBB4A, TYW5, UBE2W, UGGT2, UNC5B, UXS1, VAT1L, VCAN, VCPIP1, VPS29, VSIG4, ZBTB20, ZC3H6, ZEB2, ZNF117, ZNF124, ZNF43, ZNF532, ZNF678

Down-regulated or lower (250):
SELPLG, MLST8, LPCAT1, DNAAF5, BCKDK, SRRT, AC090498.1, UBN1, IRAK1, WWC1, RPA1, SNRPC, ATAD3A, SNU13, ZNF777, MLC1, ESYT2, DNAJC14, NPM1, HK2, NPRL3, APBB2, SRF, NR1D1, ZYX,
KIAA0930, UHRF1, INSIG1, IMPDH2, SEC61A1, MDC1, EIF3C, MYBL2, PRICKLE1, KRI1, SCAP, SMG5, PLAC8, USP19, HOMER3, VPS26B, MAD2L2, CLN6, CELSR1, BOP1, ALDH18A1, KIF21B, RPL41, PLXNA1, TXNDC5,
TCOF1, MAP3K6, PPM1G, ST6GAL1, B3GALT6, EIF4G1, NAGA, VARS1, PPP2R5D, PPP1R27, HDGF, TSC2, SNRNP70, MRPL4, EHD4, IL6R, DHX34, PRTN3, NOP14, COLGALT1, SNRNP200, SLC25A39, PARP1, FSCN1, ADISSP,
HIVEP3, SRM, NEFH, IFRD2, API5, FLOT2, EIF5A, TMEM109, BMP8B, COMT, POLR1B, AP1S3, IRS1, PTK2B, SRP68, CDC45, RAB5B, RAN, PDCD11, SLC2A5, PES1, OXCT1, SLCO4A1, DPH2, IPO4,
PRPF19, SART1, SSRP1, C1QBP, ANKRD33B, CCT7, PREB, SF3B2, USP36, HAUS6P1, NOC2L, SLC2A1, THOP1, KARS1, LRRC59, CUL1, STIP1, AATF, TMEM161A, RRP1B, RPS2, GAPDH, TXNRD1, SLC27A4, EPRS1,
FTSJ3, FHOD1, TAGAP, AP1B1, LARP1, SLC38A5, PRMT5, CAPRIN1, SLC39A3, FBL, PHB2, PLEKHB2, TYMS, CTPS1, MIEF1, HGH1, RNF187, MCU, NUCLEOLIN, MTHFD1, PPP6R1, UBTF, MFN2, CSK, ALG3,
NOP2, RAPGEF1, PLEK, SLC39A14, RNF167, E2F4, CDC42EP3, CTSG, CCR2, TACC1, MYBBP1A, NME4, ARHGDIA, LIG1, ATP5F1B, LIN28B, SLC7A1, TOMM34, ALYREF, DVL1, WRNIP1, LDHB, P2RY2, SLC29A1, TRIM28,
PYGL, EIF3B, RACK1, LMNB2, MED24, NOL6, HSP90AA1, VANGL1, CDC25A, EEF2, LILRA2, SYK, HSPD1, MCM2, SUPT16H, NREP, SYNPO2, CHD4, SLC7A5, NOLC1, KPNA6, PA2G4, STARD7, SLC16A1, PLAUR,
UBA2, HSD17B12, FANCG, PIP4K2B, TOMM40, HSP90AB1, PABPC4, SLC5A6, MCM7, ENO1, SEPHS1, UPF1, NUP188, GRK6, ACLY, SCAMP3, XPO5, IPO13, LETM1, COTL1, DDX21, ABCF2, ZNF598, RCC1, MICAL1,
NUP160, TRIB3, ARID3B, WDR3, KPNA3, ALKBH5, PFAS, EIF4H, THAP4, ALDOA, SKIC2, UBE3C, PSMD2, IARS1, DNAJA3, IPO5, CCT5, DHX30, GPI, JADE1, FANCI, MRTFA, SEC63, CALR, PREPL
